# IDE

Organism: Homo sapiens
Source: Harmonizome dataset CM4AI KOLF21J CRISPRi Gene Perturbation Atlas
Set type: gene perturbation
Association: gene-gene perturbation associations by differential expression of gene A following perturbation of gene B
Measurement: gene expression by RNA-seq

insulin-degrading enzyme. This gene encodes a zinc metallopeptidase that degrades intracellular insulin, and thereby terminates insulins activity, as well as participating in intercellular peptide signalling by degrading diverse peptides such as glucagon, amylin, bradykinin, and kallidin. The preferential affinity of this enzyme for insulin results in insulin-mediated inhibition of the degradation of other peptides such as beta-amyloid. Deficiencies in this protein's function are associated with Alzheimer's disease and type 2 diabetes mellitus but mutations in this gene have not been shown to be causitive for these diseases. This protein localizes primarily to the cytoplasm but in some cell types localizes to the extracellular space, cell membrane, peroxisome, and mitochondrion. Alternative splicing results in multiple transcript variants encoding distinct isoforms. Additional transcript variants have been described but have not been experimentally verified.[provided by RefSeq, Sep 2009] (NCBI Entrez Gene Database, 3416)

Increased expression (206):
SIX1, SERPINE3, OSGIN1, IL5RA, OR10A2, FOXR1, PLCH2, OLIG1, ASB10, ZDHHC7, TM4SF1, TSGA13, ZACN, CLEC12A, MAP3K7CL, MS4A4E, GPR52, SCN2B, SLC46A3, SPAM1, NFAM1, SHCBP1L, OC90, NUDT18, GMNC,
MISP, LRRC66, ACY3, PRR29, HES2, FAM229A, CD69, OCM2, SLC39A5, BIRC3, ABCG5, PTGER1, PCDH8, GNAT3, GCSAM, SHISA7, BTBD19, GJA4, SPMAP1, SQOR, PHF24, UNC93A, ROPN1B, MGAM, TRPC7,
APOBEC3H, PROC, MYOCOS, ANKRD40CL, CIROP, CIMAP1A, PNMA6F, RHEX, PEAK3, CFAP107, GARIN5B, H2BW1, ATP5MGL, ASB9, LY6H, THPO, CHRD, TNFRSF19, ITK, LOC124900192, CTBS, PVRIG, FAM3D, PTP4A1, NPNT,
TLR6, SLC22A8, HNF1B, LRRC72, FAM131C, VCX3B, ARMS2, FAM186A, C1QTNF9, SLC22A10, STAB1, ADAM2, PLET1, HUS1B, ALDH3B2, FAM209B, DRD2, C2CD4B, IFNL4, PRM1, RTBDN, NOX1, ALAS2, CCL27, PLSCR5,
DNAJB13, CLIC5, RGSL1, AQP4, DPRX, AGXT2, LMOD2, TCAP, GPR150, SERPINB3, MEIS1, IL26, CCNA1, LMX1B, C22orf31, SLC38A3, DAW1, CA5A, LYL1, CDRT15L2, IGF2, KLK7, KLK6, TF, DLX3,
OTOP3, GOLGA8M, DES, GPRC5A, GPBAR1, POPDC2, OR51I2, ANXA1, SUN3, NPAS4, SCN3A, NLRP3, CYP2C19, SMCO3, SDSL, MAGEB17, PLGLB2, BPIFC, HRG, ADAM21, ZC2HC1B, OR2AJ1, ACHE, CCDC110, WWTR1,
IGFBP4, LIPT2, SLC4A5, RPUSD4, BICD1, VPS37A, DNAJC9, SNW1, ABO, BTBD18, CPB2, SCIMP, RPP38, ZFP3, U2AF1, NXPH1, MLXIP, GSPT2, SLC14A1, SOX4, BRK1, MAPKAPK2, TOMM22, WNK4, LRRFIP1,
ZRANB2, ACOT9, EXOC3L4, NRP1, KIF4A, CAPZB, MAPK13, DDT, COL12A1, TNXB, SMNDC1, PDE9A, RNASEH2B, ZNF461, RIGI, FANCM, RBM38, MRAP2, CNN3, CALCOCO1, NCSTN, ANXA3, MAF1, SLC16A13, OPLAH,
STAG1, COMMD9, LSM7, MID2, CNKSR2, AGAP3

Decreased expression (92):
- SCARF1 (scavenger receptor class F member 1)
- NACAD (NAC alpha domain containing)
- NR1I2 (nuclear receptor subfamily 1 group I member 2)
- TEKT3 (tektin 3)
- DUSP18 (dual specificity phosphatase 18)
- TTLL10 (tubulin tyrosine ligase like 10)
- OPRK1 (opioid receptor kappa 1)
- GABRB1 (gamma-aminobutyric acid type A receptor subunit beta1)
- LRRTM2 (leucine rich repeat transmembrane neuronal 2)
- CST7 (cystatin F)
- OR52A5 (olfactory receptor family 52 subfamily A member 5)
- MBLAC1 (metallo-beta-lactamase domain containing 1)
- LRRC43 (leucine rich repeat containing 43)
- APOB (apolipoprotein B)
- LRRC56 (leucine rich repeat containing 56)
- MYCT1 (MYC target 1)
- HEPHL1 (hephaestin like 1)
- GABRD (gamma-aminobutyric acid type A receptor subunit delta)
- ZNF396 (zinc finger protein 396)
- C11orf91 (chromosome 11 open reading frame 91)
- CAMK2B (calcium/calmodulin dependent protein kinase II beta)
- DEFB131B (defensin beta 131B)
- MINAR2 (membrane integral NOTCH2 associated receptor 2)
- AKR1D1 (aldo-keto reductase family 1 member D1)
- SMIM17 (small integral membrane protein 17)
- PRB3 (proline rich protein BstNI subfamily 3)
- CRYBA4 (crystallin beta A4)
- FBXO47 (F-box protein 47)
- STRIT1 (small transmembrane regulator of ion transport 1)
- OAZ3 (ornithine decarboxylase antizyme 3)
- HPD (4-hydroxyphenylpyruvate dioxygenase)
- ANKFN1 (ankyrin repeat and fibronectin type III domain containing 1)
- COL19A1 (collagen type XIX alpha 1 chain)
- CLCNKA (chloride voltage-gated channel Ka)
- CYP4X1 (cytochrome P450 family 4 subfamily X member 1)
- RP1L1 (RP1 like 1)
- NANOGP8 (Nanog homeobox retrogene P8)
- AMIGO2 (adhesion molecule with Ig like domain 2)
- PRIM1 (DNA primase subunit 1)
- EPRS1 (glutamyl-prolyl-tRNA synthetase 1)
- SPDYE5 (speedy/RINGO cell cycle regulator family member E5)
- SAV1 (salvador family WW domain containing protein 1)
- AAAS (aladin WD repeat nucleoporin)
- AKAP1 (A-kinase anchoring protein 1)
- RPGR (retinitis pigmentosa GTPase regulator)
- MAP2K7 (mitogen-activated protein kinase kinase 7)
- APBA2 (amyloid beta precursor protein binding family A member 2)
- LRRC8B (leucine rich repeat containing 8 VRAC subunit B)
- SLC9C1 (solute carrier family 9 member C1)
- TRMO (tRNA methyltransferase O)
- KLHDC9 (kelch domain containing 9)
- SOCS3 (suppressor of cytokine signaling 3)
- CBL (Cbl proto-oncogene)
- PDZD8 (PDZ domain containing 8)
- ZFP69 (ZFP69 zinc finger protein)
- DCX (doublecortin)
- NALF1 (NALCN channel auxiliary factor 1)
- AIF1 (allograft inflammatory factor 1)
- ARL9 (ARF like GTPase 9)
- RGN (regucalcin)
- STAB2 (stabilin 2)
- ACE (angiotensin I converting enzyme)
- PYCR3 (pyrroline-5-carboxylate reductase 3)
- IL20RB (interleukin 20 receptor subunit beta)
- TRAM1L1 (translocation associated membrane protein 1 like 1)
- ADAM32 (ADAM metallopeptidase domain 32)
- REEP2 (receptor accessory protein 2)
- SCN1A (sodium voltage-gated channel alpha subunit 1)
- DYNC1LI2 (dynein cytoplasmic 1 light intermediate chain 2)
- SLC43A3 (solute carrier family 43 member 3)
- ARMC5 (armadillo repeat containing 5)
- PARD3B (par-3 family cell polarity regulator beta)
- BMP2 (bone morphogenetic protein 2)
- PPP2R2D (protein phosphatase 2 regulatory subunit Bdelta)
- RLIM (ring finger protein, LIM domain interacting)
- LARGE2 (LARGE xylosyl- and glucuronyltransferase 2)
- CBFA2T2 (CBFA2/RUNX1 partner transcriptional co-repressor 2)
- RBM41 (RNA binding motif protein 41)
- SLC2A14 (solute carrier family 2 member 14)
- ATG4B (autophagy related 4B cysteine peptidase)
- CPOX (coproporphyrinogen oxidase)
- IDE (insulin degrading enzyme)
- PUS1 (pseudouridine synthase 1)
- CDIP1 (cell death inducing p53 target 1)
- TOMM40L (translocase of outer mitochondrial membrane 40 like)
- WBP1L (WW domain binding protein 1 like)
- OPRD1 (opioid receptor delta 1)
- SLTM (SAFB like transcription modulator)
- PLEKHB2 (pleckstrin homology domain containing B2)
- TMEM258 (transmembrane protein 258)
- MSN (moesin)
- MYL9 (myosin light chain 9)
